Organism: Homo sapiens
Source: Harmonizome dataset Tahoe Therapeutics Tahoe 100M Perturbation Atlas
Set type: drug perturbation
Association: gene-drug perturbation associations by differential expression of gene following drug perturbation
Measurement: gene expression by RNA-seq

Increased expression (100):
- LMO7 (LIM domain 7)
- B2M (beta-2-microglobulin)
- EGR1 (early growth response 1)
- AREG (amphiregulin)
- LYZ (lysozyme)
- CYP3A5 (cytochrome P450 family 3 subfamily A member 5)
- STS (steroid sulfatase)
- INTS6 (integrator complex subunit 6)
- FTL (ferritin light chain)
- RAB7A (RAB7A, member RAS oncogene family)
- IGFBP3 (insulin like growth factor binding protein 3)
- ZSWIM6 (zinc finger SWIM-type containing 6)
- ERBIN (erbb2 interacting protein)
- FOS (Fos proto-oncogene, AP-1 transcription factor subunit)
- LCN2 (lipocalin 2)
- MCL1 (MCL1 apoptosis regulator, BCL2 family member)
- TMC5 (transmembrane channel like 5)
- BAIAP2L1 (BAR/IMD domain containing adaptor protein 2 like 1)
- HSP90AA1 (heat shock protein 90 alpha family class A member 1)
- FTH1 (ferritin heavy chain 1)
- ANXA2 (annexin A2)
- IFI27 (interferon alpha inducible protein 27)
- AKAP13 (A-kinase anchoring protein 13)
- SYNE2 (spectrin repeat containing nuclear envelope protein 2)
- RPL23 (ribosomal protein L23)
- EZR (ezrin)
- SMAD3 (SMAD family member 3)
- LAMA4 (laminin subunit alpha 4)
- TJP1 (tight junction protein 1)
- TM4SF19 (transmembrane 4 L six family member 19)
- LOC102724023 (glutamine amidotransferase class 1 domain containing 3B)
- MT2A (metallothionein 2A)
- PLA2G2A (phospholipase A2 group IIA)
- DNAJC15 (DnaJ heat shock protein family (Hsp40) member C15)
- ERO1A (endoplasmic reticulum oxidoreductase 1 alpha)
- MCTP1 (multiple C2 and transmembrane domain containing 1)
- KRT19 (keratin 19)
- HKDC1 (hexokinase domain containing 1)
- DIAPH1 (diaphanous related formin 1)
- IFITM3 (interferon induced transmembrane protein 3)
- ISG15 (ISG15 ubiquitin like modifier)
- KYNU (kynureninase)
- TACSTD2 (tumor associated calcium signal transducer 2)
- ERN1 (endoplasmic reticulum to nucleus signaling 1)
- TPI1 (triosephosphate isomerase 1)
- NPSR1 (neuropeptide S receptor 1)
- PITPNC1 (phosphatidylinositol transfer protein cytoplasmic 1)
- PLSCR2 (phospholipid scramblase 2)
- NDRG1 (N-myc downstream regulated 1)
- FOSB (FosB proto-oncogene, AP-1 transcription factor subunit)
- HIVEP2 (HIVEP zinc finger 2)
- GK (glycerol kinase)
- S100P (S100 calcium binding protein P)
- CYSTM1 (cysteine rich transmembrane module containing 1)
- KIF16B (kinesin family member 16B)
- HLA-A (major histocompatibility complex, class I, A)
- ARIH1 (ariadne RBR E3 ubiquitin protein ligase 1)
- CTNNB1 (catenin beta 1)
- UBAP2 (ubiquitin associated protein 2)
- SLC38A1 (solute carrier family 38 member 1)
- VEGFA (vascular endothelial growth factor A)
- MX1 (MX dynamin like GTPase 1)
- TMSB10 (thymosin beta 10)
- GNPDA1 (glucosamine-6-phosphate deaminase 1)
- GULP1 (GULP PTB domain containing engulfment adaptor 1)
- SEPTIN9 (septin 9)
- DUSP10 (dual specificity phosphatase 10)
- TRIB1 (tribbles pseudokinase 1)
- EPB41L1 (erythrocyte membrane protein band 4.1 like 1)
- PPP1R15A (protein phosphatase 1 regulatory subunit 15A)
- NCEH1 (neutral cholesterol ester hydrolase 1)
- POU2F2 (POU class 2 homeobox 2)
- NABP1 (nucleic acid binding protein 1)
- BCL2L1 (BCL2 like 1)
- CLDN4 (claudin 4)
- DDIT3 (DNA damage inducible transcript 3)
- HCN1 (hyperpolarization activated cyclic nucleotide gated potassium channel 1)
- SLC16A3 (solute carrier family 16 member 3)
- S100A11 (S100 calcium binding protein A11)
- MAML2 (mastermind like transcriptional coactivator 2)
- CST3 (cystatin C)
- EXT1 (exostosin glycosyltransferase 1)
- EFNB2 (ephrin B2)
- ZFP36L1 (ZFP36 like 1 zinc finger CCCH-type)
- SLC2A1 (solute carrier family 2 member 1)
- ATF4 (activating transcription factor 4)
- POF1B (POF1B actin binding protein)
- MYH14 (myosin heavy chain 14)
- IFIT1 (interferon induced protein with tetratricopeptide repeats 1)
- RPS12 (ribosomal protein S12)
- EPHA2 (EPH receptor A2)
- PTPN12 (protein tyrosine phosphatase non-receptor type 12)
- RPL21 (ribosomal protein L21)
- CRY1 (cryptochrome circadian regulator 1)
- POMP (proteasome maturation protein)
- IFI6 (interferon alpha inducible protein 6)
- KRT23 (keratin 23)
- KLF6 (KLF transcription factor 6)
- LIMA1 (LIM domain and actin binding 1)
- RACK1 (receptor for activated C kinase 1)

Decreased expression (100):
- HSP90B1 (heat shock protein 90 beta family member 1)
- HSPA5 (heat shock protein family A (Hsp70) member 5)
- BTBD9 (BTB domain containing 9)
- RUNX1 (RUNX family transcription factor 1)
- SNTB1 (syntrophin beta 1)
- UBR2 (ubiquitin protein ligase E3 component n-recognin 2)
- RNF43 (ring finger protein 43)
- UBC (ubiquitin C)
- CANX (calnexin)
- MBNL2 (muscleblind like splicing regulator 2)
- SLC12A2 (solute carrier family 12 member 2)
- PDIA3 (protein disulfide isomerase family A member 3)
- B4GALT5 (beta-1,4-galactosyltransferase 5)
- RHOBTB3 (Rho related BTB domain containing 3)
- TOP2A (DNA topoisomerase II alpha)
- NRIP1 (nuclear receptor interacting protein 1)
- FNDC3A (fibronectin type III domain containing 3A)
- GFPT1 (glutamine--fructose-6-phosphate transaminase 1)
- CALR (calreticulin)
- PDIA4 (protein disulfide isomerase family A member 4)
- SPTBN1 (spectrin beta, non-erythrocytic 1)
- PTBP3 (polypyrimidine tract binding protein 3)
- PRELID2 (PRELI domain containing 2)
- DNAJC3 (DnaJ heat shock protein family (Hsp40) member C3)
- ELF3 (E74 like ETS transcription factor 3)
- ZMYM2 (zinc finger MYM-type containing 2)
- AP3B1 (adaptor related protein complex 3 subunit beta 1)
- PAN3 (poly(A) specific ribonuclease subunit PAN3)
- DSCAM (DS cell adhesion molecule)
- GAPDH (glyceraldehyde-3-phosphate dehydrogenase)
- OGA (O-GlcNAcase)
- AHI1 (Abelson helper integration site 1)
- EHF (ETS homologous factor)
- ZMYND8 (zinc finger MYND-type containing 8)
- SPATS2L (spermatogenesis associated serine rich 2 like)
- FOXP1 (forkhead box P1)
- MAN1A1 (mannosidase alpha class 1A member 1)
- AHNAK (AHNAK nucleoprotein)
- P4HB (prolyl 4-hydroxylase subunit beta)
- PABPC1 (poly(A) binding protein cytoplasmic 1)
- NF1 (neurofibromin 1)
- UBAC2 (UBA domain containing 2)
- MEIS2 (Meis homeobox 2)
- ARL6IP1 (ARL6 interacting reticulophagy regulator 1)
- TXNIP (thioredoxin interacting protein)
- STK24 (serine/threonine kinase 24)
- PARP4 (poly(ADP-ribose) polymerase family member 4)
- DIAPH3 (diaphanous related formin 3)
- P4HA1 (prolyl 4-hydroxylase subunit alpha 1)
- SBF2 (SET binding factor 2)
- IFNGR1 (interferon gamma receptor 1)
- PARP14 (poly(ADP-ribose) polymerase family member 14)
- TM9SF2 (transmembrane 9 superfamily member 2)
- RBM39 (RNA binding motif protein 39)
- LRCH1 (leucine rich repeats and calponin homology domain containing 1)
- STAT1 (signal transducer and activator of transcription 1)
- MCTP2 (multiple C2 and transmembrane domain containing 2)
- SCD (stearoyl-CoA desaturase)
- TNRC6B (trinucleotide repeat containing adaptor 6B)
- UBR5 (ubiquitin protein ligase E3 component n-recognin 5)
- TMEM62 (transmembrane protein 62)
- SREBF2 (sterol regulatory element binding transcription factor 2)
- DDX17 (DEAD-box helicase 17)
- USP3 (ubiquitin specific peptidase 3)
- RABGAP1 (RAB GTPase activating protein 1)
- RASSF6 (Ras association domain family member 6)
- LRBA (LPS responsive beige-like anchor protein)
- CHST11 (carbohydrate sulfotransferase 11)
- ACTN4 (actinin alpha 4)
- IL20RA (interleukin 20 receptor subunit alpha)
- CDC42BPA (CDC42 binding protein kinase alpha)
- HDLBP (high density lipoprotein binding protein)
- ARGLU1 (arginine and glutamate rich 1)
- RNF149 (ring finger protein 149)
- H1-0 (H1.0 linker histone)
- ST14 (ST14 transmembrane serine protease matriptase)
- ZBTB20 (zinc finger and BTB domain containing 20)
- PATJ (PATJ crumbs cell polarity complex component)
- RRBP1 (ribosome binding protein 1)
- DENND4C (DENN domain containing 4C)
- ANKHD1 (ankyrin repeat and KH domain containing 1)
- SEC24D (SEC24 homolog D, COPII component)
- BIRC6 (baculoviral IAP repeat containing 6)
- SMC4 (structural maintenance of chromosomes 4)
- UBL3 (ubiquitin like 3)
- ATXN1 (ataxin 1)
- HBS1L (HBS1 like translational GTPase)
- SPG11 (SPG11 vesicle trafficking associated, spatacsin)
- NCKAP5 (NCK associated protein 5)
- WDR26 (WD repeat domain 26)
- CPEB4 (cytoplasmic polyadenylation element binding protein 4)
- PTEN (phosphatase and tensin homolog)
- SPRED1 (sprouty related EVH1 domain containing 1)
- XPO1 (exportin 1)
- HIF1A (hypoxia inducible factor 1 subunit alpha)
- NCOR1 (nuclear receptor corepressor 1)
- ZDHHC20 (zDHHC palmitoyltransferase 20)
- SERINC5 (serine incorporator 5)
- PDIA5 (protein disulfide isomerase family A member 5)
- TC2N (tandem C2 domains, nuclear)

Gene set: Diammonium Glycyrrhizinate_COLO 205
Diammonium Glycyrrhizinate perturbation in COLO 205 cell line (Tahoe Therapeutics)
